Gene list: CPC014 PC3 6H-hy-10159-10.0
Species: Homo sapiens
Database: Enrichr library LINCS L1000 Chem Pert
Set type: genes differentially expressed after treatment with a drug or compound
Resource: https://clue.io/

Up-regulated or higher (99):
COPS7B, TM9SF1, COPS8, AP2S1, RARB, CYP2W1, RRP1B, ATXN10, CEP76, FZD3, AGO2, PNLIPRP2, EHD1, DLEC1, HOMER2, ZWINT, CLDN7, OR2B2, ARID5B, SLC27A3, HNRNPAB, EZH2, KIF18B, TAF6, ASRGL1,
CYTH1, CD244, ADH5, ASAP2, NR2F6, ITM2B, ADCY2, ALDH3A2, CDK18, DIPK2B, ACTG1, MTERF3, EIF4E, BCR, AQP1, TALDO1, XRCC4, DBH, EDA, BCL10, CA3, ADARB1, ARMC1, B4GALT4, PPCDC,
ATP2B1, APOOL, ITGB3, NPAS2, ATF1, NOS3, RNGTT, ARL8B, EMC7, PRDX1, CCND1, CERS4, C2CD5, TSKU, CDH3, DHRS7, ARHGAP28, TANC2, CPD, MAPRE3, HNRNPH3, GYS1, NPM1, EPS8, CEP72,
PMPCA, ATP1A1, BICD2, NT5C, UBQLN2, CDHR1, TGFB2, ZNF768, ST3GAL6, GTF2H2B, NHLRC2, PMP22, NPBWR2, APOE, C11orf71, MAGI1, RAP1GAP, AKR1B1, KLHL26, PHKB, METTL16, CTSL, KIRREL1, UGCG

Down-regulated or lower (44):
ADCY9, ADGRB3, AKAP9, AP1M2, APOL5, ASGR2, ATN1, BAHD1, BBS4, BLNK, BLOC1S1, BTF3, C2CD2, CAPNS1, CDC42BPA, CDKL5, CEP135, CHD3, CHRD, CLEC7A, COLGALT2, CPNE6, CREM, DDX27, DDX3X,
EHD3, EIF5A, ELK4, ESRRA, FH, FOXG1, HESX1, HLTF, HNRNPH2, MAPKAPK2, OXCT1, PEA15, PLXNA1, RECK, RRN3, SLC1A4, STAT5B, TFDP1, TMEM267
